# POR

Organism: Homo sapiens
Source: Harmonizome dataset LINCS L1000 CMAP CRISPR Knockout Consensus Signatures
Set type: gene perturbation
Association: gene-gene associations by differential expression of gene A following perturbation of gene B
Measurement: gene expression by L1000 assay

P450 (cytochrome) oxidoreductase. This gene encodes an endoplasmic reticulum membrane oxidoreductase with an FAD-binding domain and a flavodoxin-like domain. The protein binds two cofactors, FAD and FMN, which allow it to donate electrons directly from NADPH to all microsomal P450 enzymes. Mutations in this gene have been associated with various diseases, including apparent combined P450C17 and P450C21 deficiency, amenorrhea and disordered steroidogenesis, congenital adrenal hyperplasia and Antley-Bixler syndrome. [provided by RefSeq, Jul 2008] (NCBI Entrez Gene Database, 5447)

Increased expression (249):
RPS4Y1, OLFM4, DEGS1, IGFBP2, LSM5, AKR7A2, NVL, EIF1AY, NELL2, KDM5D, JCHAIN, MSMB, NBL1, FCGBP, CDH1, QPCT, CHP1, SNCA, MLPH, ACP3, CD3D, IKBKE, TMEM158, TLCD3A, PRR7,
AKR7A3, EIF5A, KLK3, DNAJC12, MAN1C1, JAG1, CHN2, PRUNE2, SERPINF1, CD3E, RELB, MMP7, PYGB, NTS, ACP5, CLCA1, PRKACB, COL1A2, TOR3A, DMBT1, SELENBP1, KLK2, PCNA, CXCL9, TAX1BP3,
CDH17, DEFA5, TST, INSM1, KLRB1, BIRC5, CCL5, LTF, PIGR, BPHL, SLC6A8, NANS, CASP10, LXN, ELOVL6, CD320, ZDHHC4, PTPRN2, PPP3CA, GALNT1, CHKB, DEFA6, MTARC1, VWA5A, MT1G,
SLC44A4, CFTR, SEMA4C, PBLD, IRS2, NKX3-1, ADAMDEC1, BASP1, PCSK1, FAM171A1, DDX3Y, LTB, OGFOD3, ERCC1, EPHB2, PPP2R3C, PKIG, MUC2, QDPR, PAFAH1B3, A2M, PDCD4, IARS2, MAOA, RTN1,
GCAT, TFF3, HMGB3, PDE4D, CREBL2, CEACAM5, FLOT2, TSNAX, NOP53, ZW10, SIDT2, PTP4A2, ARL4A, CD8A, PGLS, GUSB, PYCARD, XCL1, FXYD3, DCXR, TBCD, NEK2, ANKRD10, NPM3, CHST2,
TGFB1I1, NID2, PUF60, BRCA1, PRF1, RNASE1, C2, NSL1, MYCL, FRAT1, MIPEP, UTP14A, WWOX, DNASE1L3, GPA33, PARM1, NOX1, ZG16, ZNF580, CSTPP1, CTSK, GALNT7, NLRP2, ATP6V0E2, DHDDS,
WDR13, TGFBI, RNF167, PSMB9, TCF7, SUCLG2, TSPAN4, UGT2B17, SLC22A4, TUBA1A, SLC5A6, MAF, CCNB2, DHRS11, SURF1, LEFTY1, MAZ, EIF3L, UBE2S, CROCCP2, LAPTM4B, CA12, TM9SF3, GZMK, LGR5,
IGFBP1, TMC5, BACE2, XPA, ELAPOR1, GTPBP8, TTC38, POLR1D, HGSNAT, PIGT, ARL2, POGLUT1, GALC, SHROOM2, SPON2, MTCH2, SUV39H1, TPSAB1, COG2, PLAAT4, MT1F, IL13RA1, PCGF2, TAPBPL, SLC25A1,
C1orf54, SERPINB6, CD247, HBD, CTBP2, PF4, PTTG1, CCP110, MICALL2, RUBCNL, NR1I2, PGD, MT1H, WFDC1, DDR2, ACP2, PARK7, NSMCE4A, GNLY, GRAMD4, FOXM1, ZBTB18, PRKCA, GINS1, TMEM254,
SERPINE2, PLAAT3, PGAP3, THYN1, RNASE6, SH3BGRL, FCER1G, GSPT2, HOXB13, AP2S1, ZMIZ2, CYP2B6, ALAS2, PDE9A, MCOLN1, AQP3, ECHS1, KIF20A, KCND3, PMP22, FABP1, ARSL, TAL1, HLA-DQB2

Decreased expression (249):
XIC, MEF2C, IFI44L, DHRS2, S100A8, RCAN1, PEG10, FRS2, SLPI, IFIT1, MECOM, CRABP2, HSPB8, RAB11FIP1, SLC38A1, SERPINB8, TWIST1, MX1, PROM1, SGCE, S100A9, G0S2, S100A2, TTN, EMX2,
CD200, EGR1, TNNC1, DNAJB9, FHL1, TSC22D2, PMAIP1, CXCL8, IL6, CA2, GRAMD2B, TNNT1, TMEM47, BCAT1, IFI44, TIMP3, GPX3, HOMER1, GATM, MPPED2, SERPINB2, MN1, ADGRL2, ATF3, PDZD2,
FABP4, KRT23, CLIC5, TPBG, TASOR2, OXTR, THBS4, FBN2, ANXA3, ALB, CCNA2, EXOC5, UBR5, FMO2, MARCHF7, GUSBP3, EMC2, BTG3, AHCYL1, GOLGA8A, ATP6V1C1, PEG3, PDZK1, CPE, SPRR3,
ADAMTS5, F2RL1, KLHL41, LOX, MFAP5, RDX, B3GNT2, GULP1, RB1, AZIN1, ADH1B, KLF9, S100A7, GSTA1, RGCC, ZMAT3, BST2, SCGB2A1, ANO1, HSPA4L, UBE2H, CANX, RIDA, NMD3, MFAP4,
TCF4, SLIT2, PHACTR2, KLF6, PTGIS, CD164, RYBP, LDB2, EHD3, CD55, DLG1, PJA2, COL15A1, SPATS2L, FRY, MYL2, APOLD1, DDX3X, MAN1A1, GAB2, AREG, RAB1A, PPP1R3C, DUSP1, CRYAB,
RAPGEF4, GPATCH8, GPC3, ZNF117, ZNF165, THBS2, WASL, BHMT2, CLIP1, MCL1, SNAPC1, ISG15, PPL, ACTA1, CLDND1, DYNLL1, KLF7, TRAM1, OGT, ARMCX3, NCOA3, SPRY1, MAN2A1, TPM4, CYB5A,
ARAP2, CCN2, SMPX, HIPK3, MAP1LC3B, FKBP14, KRT7, THAP9-AS1, CA3, KPNA4, MYBPC1, CAV2, PNN, EZR, ASAP1, AP1S2, HERC5, ID2, ASPH, YIPF5, RBMS1, PRDX1, GLS, TRIM22, MMP2,
ITM2A, GOLT1B, PLK2, TSPAN7, ADAMTSL3, PLCB1, HTR2B, USP25, IFRD1, PXDN, FZD6, SETD5, HACD3, MYOZ2, DST, ACSL4, DAPK1, ALAS1, TNFRSF10B, GOT1, MDM2, ORM1, SLC2A10, ZMYND11, MET,
EMP1, BAG2, CXCL2, CASK, CSRP2, RANBP9, HP, PIEZO2, DDX21, PLSCR1, GADD45A, PALLD, UFM1, MCM2, BTF3P11, CREB3L2, IL6ST, IFIT3, COL14A1, PPP1R15A, RABGGTB, ADM, PEA15, USO1, TPM3,
BBOX1, FOLR1, PODXL, TNFAIP6, UBA6, CHD9, OAS2, MYOT, GBA1LP, EIF4G1, ARHGAP29, VPS72, ATP1A2, OGN, JAM2, HSD17B2, CKM, FMOD, ACTA2, ARHGEF3, MYO1B, KRT19, FLT1, HMOX1

Link: https://ncbi.nlm.nih.gov/gene/5447
